Gene list: CPC002 HA1E 6H-wiskostatin-10.0
Species: Homo sapiens
Database: Enrichr library LINCS L1000 Chem Pert
Set type: genes differentially expressed after treatment with a drug or compound
Resource: https://clue.io/

Up-regulated or higher (72):
- BATF (basic leucine zipper ATF-like transcription factor)
- WDR26 (WD repeat domain 26)
- DOCK6 (dedicator of cytokinesis 6)
- ATP6V0A2 (ATPase H+ transporting V0 subunit a2)
- COPS7B (COP9 signalosome subunit 7B)
- DSTNP2 (DSTN pseudogene 2)
- AKAP13 (A-kinase anchoring protein 13)
- CDC45 (cell division cycle 45)
- ENTREP3 (endosomal transmembrane epsin interactor 3)
- MAPRE3 (microtubule associated protein RP/EB family member 3)
- ZYX (zyxin)
- EDA (ectodysplasin A)
- SMC1A (structural maintenance of chromosomes 1A)
- MGRN1 (mahogunin ring finger 1)
- ZNHIT1 (zinc finger HIT-type containing 1)
- CDC5L (cell division cycle 5 like)
- CDK4 (cyclin dependent kinase 4)
- PGGHG (protein-glucosylgalactosylhydroxylysine glucosidase)
- ZSCAN16 (zinc finger and SCAN domain containing 16)
- ANXA2P1 (annexin A2 pseudogene 1)
- CIZ1 (CDKN1A interacting zinc finger protein 1)
- ITGB3 (integrin subunit beta 3)
- KLHL9 (kelch like family member 9)
- ABI2 (abl interactor 2)
- ATAD2 (ATPase family AAA domain containing 2)
- PPP1R12B (protein phosphatase 1 regulatory subunit 12B)
- GAR1 (GAR1 ribonucleoprotein)
- EP400 (E1A binding protein p400)
- CASP6 (caspase 6)
- EVI5 (ecotropic viral integration site 5)
- CAPN10 (calpain 10)
- MFNG (MFNG O-fucosylpeptide 3-beta-N-acetylglucosaminyltransferase)
- CBFA2T2 (CBFA2/RUNX1 partner transcriptional co-repressor 2)
- PTK2B (protein tyrosine kinase 2 beta)
- L1CAM (L1 cell adhesion molecule)
- NAXD (NAD(P)HX dehydratase)
- ZPBP (zona pellucida binding protein)
- TBC1D1 (TBC1 domain family member 1)
- ZNF93 (zinc finger protein 93)
- CA12 (carbonic anhydrase 12)
- ISYNA1 (inositol-3-phosphate synthase 1)
- ZNF84 (zinc finger protein 84)
- ANXA2P2 (annexin A2 pseudogene 2)
- ZSCAN12 (zinc finger and SCAN domain containing 12)
- ITCH (itchy E3 ubiquitin protein ligase)
- HUS1 (HUS1 checkpoint clamp component)
- ZRSR2 (zinc finger CCCH-type, RNA binding motif and serine/arginine rich 2)
- DICER1 (dicer 1, ribonuclease III)
- AMOT (angiomotin)
- POLR1HASP (POLR1H antisense, pseudogene)
- CLTA (clathrin light chain A)
- GNB5 (G protein subunit beta 5)
- NOTCH1 (notch receptor 1)
- NRXN3 (neurexin 3)
- ZP2 (zona pellucida glycoprotein 2)
- DSG2 (desmoglein 2)
- WASHC3 (WASH complex subunit 3)
- KCND3 (potassium voltage-gated channel subfamily D member 3)
- GMNN (geminin DNA replication inhibitor)
- ZNRF4 (zinc and ring finger 4)
- ARHGAP28 (Rho GTPase activating protein 28)
- OR1D2 (olfactory receptor family 1 subfamily D member 2)
- ACTL7A (actin like 7A)
- ZNF839 (zinc finger protein 839)
- HUNK (hormonally up-regulated Neu-associated kinase)
- KCNJ12 (potassium inwardly rectifying channel subfamily J member 12)
- CHRDL1 (chordin like 1)
- NPAS2 (neuronal PAS domain protein 2)
- EID1 (EP300 interacting inhibitor of differentiation 1)
- NUP188 (nucleoporin 188)
- CLCN7 (Cl-/H+ antiporter 7)
- KLHL27 (kelch like family member 27)

Down-regulated or lower (49):
AHNAK ALG6 APBA1 ARHGAP28 ARID5B ARIH1 ATXN10 BCL7A BMP10 C11orf71 C1orf35 CALM1 CARMIL1 CCDC59 CDC14B CEACAM5 CEP57 CHI3L1 CORO1A CPN2 CYP51A1 DLEC1 DMWD DSN1 DTNA
EED EIF4E2 EPOR GATA3 HAVCR1 HLA-DMA HOMER2 HSF1 IL16 LPGAT1 NOLC1 NPC1 PRCP PRR5 PTPN1 RC3H2 RGS2 SMNDC1 TNFRSF4 TSKU TSPAN4 UBQLN2 URI1 XBP1
